# CPC012 ASC 24H-vorinostat-10.0

Organism: Homo sapiens
Source: Enrichr library LINCS L1000 Chem Pert
Set type: genes differentially expressed after treatment with a drug or compound
Resource: https://clue.io/

Up-regulated or higher (106):
- ABCC3 (ATP binding cassette subfamily C member 3)
- ACOT9 (acyl-CoA thioesterase 9)
- ACOX1 (acyl-CoA oxidase 1)
- ACTL7A (actin like 7A)
- ADCY9 (adenylate cyclase 9)
- AK2 (adenylate kinase 2)
- ALDH7A1 (aldehyde dehydrogenase 7 family member A1)
- ALMS1 (ALMS1 centrosome and basal body associated protein)
- ALPG (alkaline phosphatase, germ cell)
- ANGPTL2 (angiopoietin like 2)
- ANXA9 (annexin A9)
- AOX1 (aldehyde oxidase 1)
- APAF1 (apoptotic peptidase activating factor 1)
- APBB2 (amyloid beta precursor protein binding family B member 2)
- ARHGAP11A (Rho GTPase activating protein 11A)
- ARID1A (AT-rich interaction domain 1A)
- ARRB2 (arrestin beta 2)
- ARSD (arylsulfatase D)
- ASS1 (argininosuccinate synthase 1)
- ATF7IP (activating transcription factor 7 interacting protein)
- ATP6V0A2 (ATPase H+ transporting V0 subunit a2)
- ATP6V1D (ATPase H+ transporting V1 subunit D)
- BABAM2 (BRISC and BRCA1 A complex member 2)
- BCL7B (BAF chromatin remodeling complex subunit BCL7B)
- BCL7C (BAF chromatin remodeling complex subunit BCL7C)
- BHMT2 (betaine--homocysteine S-methyltransferase 2)
- BID (BH3 interacting domain death agonist)
- BIN3-IT1 (BIN3 intronic transcript 1)
- BNC2 (basonuclin zinc finger protein 2)
- C2CD2L (C2CD2 like)
- C6orf120 (chromosome 6 open reading frame 120)
- C6orf62 (chromosome 6 open reading frame 62)
- C9ORF38
- CALM1 (calmodulin 1)
- CALM3 (calmodulin 3)
- CAMK2B (calcium/calmodulin dependent protein kinase II beta)
- CARMIL1 (capping protein regulator and myosin 1 linker 1)
- CCR1 (C-C motif chemokine receptor 1)
- CDC25A (cell division cycle 25A)
- CDKN2D (cyclin dependent kinase inhibitor 2D)
- CLCNKB (chloride voltage-gated channel Kb)
- CLN5 (CLN5 lysosomal BMP synthase)
- COPS7B (COP9 signalosome subunit 7B)
- COPS8 (COP9 signalosome subunit 8)
- COX7B (cytochrome c oxidase subunit 7B)
- CTNNA1 (catenin alpha 1)
- DAG1 (dystroglycan 1)
- DDR1 (discoidin domain receptor tyrosine kinase 1)
- DECR2 (2,4-dienoyl-CoA reductase 2)
- DEXI (Dexi homolog)
- DHRS12 (dehydrogenase/reductase 12)
- DKK3 (dickkopf Wnt signaling pathway inhibitor 3)
- DMWD (DM1 locus, WD repeat containing)
- DNAJB2 (DnaJ heat shock protein family (Hsp40) member B2)
- DNAJC15 (DnaJ heat shock protein family (Hsp40) member C15)
- DNPH1 (2'-deoxynucleoside 5'-phosphate N-hydrolase 1)
- DPY19L2P2 (DPY19L2 pseudogene 2)
- DR1 (down-regulator of transcription 1)
- EBLN2 (endogenous Bornavirus like nucleoprotein 2)
- ECPAS (Ecm29 proteasome adaptor and scaffold)
- ELK1 (ETS transcription factor ELK1)
- ELP3 (elongator acetyltransferase complex subunit 3)
- EPHA3 (EPH receptor A3)
- EPS8L1 (EPS8 signaling adaptor L1)
- FBXO24 (F-box protein 24)
- FCER1G (Fc epsilon receptor Ig)
- FERMT2 (FERM domain containing kindlin 2)
- FGA (fibrinogen alpha chain)
- FLAD1 (flavin adenine dinucleotide synthetase 1)
- FMO2 (flavin containing dimethylaniline monoxygenase 2)
- FOXN3 (forkhead box N3)
- FSHB (follicle stimulating hormone subunit beta)
- GALR2 (galanin receptor 2)
- GAR1 (GAR1 ribonucleoprotein)
- GHR (growth hormone receptor)
- GNAS (GNAS complex locus)
- GOLGA1 (golgin A1)
- GRIN1 (glutamate ionotropic receptor NMDA type subunit 1)
- GRK6 (G protein-coupled receptor kinase 6)
- GSDME (gasdermin E)
- GTF2E2 (general transcription factor IIE subunit 2)
- HMGXB4 (HMG-box containing 4)
- HMOX2 (heme oxygenase 2)
- HSPH1 (heat shock protein family H (Hsp110) member 1)
- IPO13 (importin 13)
- IQGAP1 (IQ motif containing GTPase activating protein 1)
- ITGB2 (integrin subunit beta 2)
- KIAA0319L (KIAA0319 like)
- KNOP1 (lysine rich nucleolar protein 1)
- MAP3K4 (mitogen-activated protein kinase kinase kinase 4)
- MELK (maternal embryonic leucine zipper kinase)
- MIF (macrophage migration inhibitory factor)
- MINDY1 (MINDY lysine 48 deubiquitinase 1)
- MTERF3 (mitochondrial transcription termination factor 3)
- PCM1 (pericentriolar material 1)
- PGM1 (phosphoglucomutase 1)
- PTK2B (protein tyrosine kinase 2 beta)
- RENBP (renin binding protein)
- RETREG2 (reticulophagy regulator family member 2)
- SLC35F6 (solute carrier family 35 member F6)
- SSBP2 (single stranded DNA binding protein 2)
- TAF7L (TATA-box binding protein associated factor 7 like)
- TEDC2 (tubulin epsilon and delta complex 2)
- TNFRSF4 (TNF receptor superfamily member 4)
- TRIM2 (tripartite motif containing 2)
- ZNF451 (zinc finger protein 451)

Down-regulated or lower (175):
TIMM17B AGER DCAF8 RNH1 DNAJC6 PTGDR APOC4 ADCY2 MYL9 GPR22 BBS10 BTBD3 RPS6 HEMK1 ZWILCH CIAPIN1 CXXC1 STAT5B ANK2 CROCC NALF2 ADRB3 FKBP1A EIF4G1 ATRX
NENF CR2 HBB PKLR GIPC1 BCR RFC2 AARS1 NUDT21 ALX3 DICER1 TOP2A CTSE PNKP RAB11B AKAP9 LOC100287387 HBS1L PPP1CA BMP3 EFCAB14 RBM15B TCF12 NRCAM PGGT1B
DUSP4 ACVR1 GPATCH3 TPI1 REEP4 PREPL MEP1A ACTR2 CDC14A DGCR6L RPA1 ATP6V1E1 CCHCR1 BPHL BAD NRTN CD247 APRT KIF5B SH3BP5 NUCB2 CCDC81 CYP1A1 PMM2 PSTPIP1
BHLHE40 OGT KNL1 CD33 NRF1 AKT3 ICAM3 JPT2 GJB5 CYLD ALMS1 ELK4 USP14 GNAT1 BABAM2 LYRM1 FZD1 AURKA RECK LINC01565 GLRX5 CRTC1 URI1 HINT1 MMP2
DLEC1 RITA1 ATXN2 ASGR1 ALOX5AP NPEPL1 EPS8L3 ZSCAN18 HAX1 FOXG1 ITCH KDM4A MFSD1 IGFBP1 AMACR ARL3 AARSD1 ISG20 DDX49 CHD3 MVB12B PMPCA C2CD2 ANP32A ADD3
METRN FAM53B TUBB6 IFNA2 HPCAL4 CD81 SHB IL1A CHD7 TBL1Y ATF4 CD24 IGLV6-57 HGF CUL9 GABRR2 NAV2 IGF2R HLA-DMA GPX1 DMAC2L VENTXP1 DTNB PMS2P3 NCKAP1
CDK6 AASDHPPT RFX5 HOXA6 GLOD4 GM2A EIF5B IGFALS BMP4 CAMK2G GABPA ZSCAN2 ATMIN CDK19 CDC14B EPRS1 PDZK1 GFAP AAMDC NRSN2 IL6 APOBEC3G RREB1 TBC1D16 SOX11
